LJP005 MCF7 24H-PF-477736-10
Homo sapiens, Enrichr library LINCS L1000 Chem Pert

Set type: genes differentially expressed after treatment with a drug or compound
Resource: https://clue.io/

Up-regulated or higher (65):
ACKR3, PTP4A1, PEG10, IGFBP3, HEXA, ANXA3, CIB1, PLD3, SAT1, CEACAM6, CCN1, INSM1, H1-2, CDKN1A, TSPAN13, DNAJC12, ERBB2, NUCB2, SFRP1, IER3, AREG, DDIT4, STXBP1, GREM1, FGB,
ZMAT3, FGG, FOLH1, LIMCH1, PYGL, RPS4Y1, DDB2, REG1A, NDRG1, CPS1, INPP1, P4HTM, RPS27L, SIK1, DUSP1, TP53I3, DDX17, GADD45A, RBKS, LAMB1, CPE, COLEC12, RFX5, DUSP4, AGR2,
MAOA, KRT18, GPX3, SCNN1A, NUPR1, LPGAT1, RAP1GAP, FN1, DSP, MXRA5, H2BC5, CEMIP2, TOM1L1, GLRX, IRS2

Down-regulated or lower (100):
ABLIM1, ADD3, AKR1C3, ASF1A, ATAD2, BARD1, BID, BIN1, BRIP1, C6orf62, CALML5, CAPN1, CASP8AP2, CCNA2, CCNE2, CCNF, CDC25A, CDC42EP3, CDC6, CDCA4, CDK1, CDK2, CENPU, CHEK2, CX3CR1,
CXCL14, DCK, DSCC1, DTL, EFHD1, EGR3, EIF5A, EMX2, EPB41L2, EZH2, F2RL1, FCER1A, FEN1, FHL1, FOXC1, FZD7, GAREM1, GATM, GINS2, GPER1, H2BC8, HELLS, ID2, INPP4B, KANK1,
KAT6B, KIF14, KLF2, KRT23, LAMP5, LMNB1, LOXL1, MAD2L1, MCM10, MCM4, MCM6, MELK, MSH2, MSH6, MYBL1, MYBPC1, NDRG2, NET1, NR2F1, NR2F2, PBK, PCLAF, PLBD1, PLSCR1, POLE2,
PRIM1, PRKD3, PSIP1, RFC3, RPIA, RRM1, RRM2, S100A9, SLC38A1, SMAD3, SMAGP, SOBP, SOX4, SPTBN1, TCF7L2, TCFL5, TMPO, TRIB2, VGLL1, WEE1, WNT5A, XYLT1, ZDHHC6, ZEB1, ZNF22
